Organism: Homo sapiens
Source: Harmonizome dataset CMAP Signatures of Differentially Expressed Genes for Small Molecules
Set type: small molecule perturbation
Association: gene-small molecule associations by differential expression of gene following small molecule perturbation
Measurement: gene expression by microarray

Increased expression (98):
- HAPLN1 (hyaluronan and proteoglycan link protein 1)
- FGB (fibrinogen beta chain)
- CKM (creatine kinase, M-type)
- NUP188 (nucleoporin 188)
- TREM1 (triggering receptor expressed on myeloid cells 1)
- PRTN3 (proteinase 3)
- SLC49A3 (solute carrier family 49 member 3)
- ALOX12 (arachidonate 12-lipoxygenase, 12S type)
- MYT1L (myelin transcription factor 1 like)
- TRGV5 (T cell receptor gamma variable 5)
- GSDMB (gasdermin B)
- MTHFR (methylenetetrahydrofolate reductase)
- NOX1 (NADPH oxidase 1)
- DCAF1 (DDB1 and CUL4 associated factor 1)
- KLHL22 (kelch like family member 22)
- COL17A1 (collagen type XVII alpha 1 chain)
- APP (amyloid beta precursor protein)
- AKAP8L (A-kinase anchoring protein 8 like)
- BRINP2 (BMP/retinoic acid inducible neural specific 2)
- SPOCK2 (SPARC (osteonectin), cwcv and kazal like domains proteoglycan 2)
- RPLP2 (ribosomal protein lateral stalk subunit P2)
- ATP1A2 (ATPase Na+/K+ transporting subunit alpha 2)
- NPY6RP (neuropeptide Y receptor Y6, pseudogene)
- SRF (serum response factor)
- MYB (MYB proto-oncogene, transcription factor)
- CAMKK2 (calcium/calmodulin dependent protein kinase kinase 2)
- ADAM5 (ADAM metallopeptidase domain 5 (pseudogene))
- PGLYRP4 (peptidoglycan recognition protein 4)
- ELOA2 (elongin A2)
- TAAR3P (trace amine associated receptor 3, pseudogene)
- ZBTB20 (zinc finger and BTB domain containing 20)
- VIL1 (villin 1)
- CRYBG2 (crystallin beta-gamma domain containing 2)
- WT1-AS (WT1 antisense RNA)
- CACNB1 (calcium voltage-gated channel auxiliary subunit beta 1)
- TLR8 (toll like receptor 8)
- HGD (homogentisate 1,2-dioxygenase)
- PDE2A (phosphodiesterase 2A)
- BAZ2A (bromodomain adjacent to zinc finger domain 2A)
- GPC3 (glypican 3)
- CBFA2T2 (CBFA2/RUNX1 partner transcriptional co-repressor 2)
- ITGAX (integrin subunit alpha X)
- ARSA (arylsulfatase A)
- MIOS (meiosis regulator for oocyte development)
- GNAQ (G protein subunit alpha q)
- ACP3 (acid phosphatase 3)
- MCM3AP (minichromosome maintenance complex component 3 associated protein)
- FGF22 (fibroblast growth factor 22)
- ZFP2 (ZFP2 zinc finger protein)
- ZMIZ2 (zinc finger MIZ-type containing 2)
- BGN (biglycan)
- TRA (T cell receptor alpha locus)
- FZR1 (fizzy and cell division cycle 20 related 1)
- POU2F2 (POU class 2 homeobox 2)
- G3BP1 (G3BP stress granule assembly factor 1)
- ATP2B2 (ATPase plasma membrane Ca2+ transporting 2)
- ZFPL1 (zinc finger protein like 1)
- ACSS3 (acyl-CoA synthetase short chain family member 3)
- OBSL1 (obscurin like cytoskeletal adaptor 1)
- RGS4 (regulator of G protein signaling 4)
- XCR1 (X-C motif chemokine receptor 1)
- FCGR2C (Fc gamma receptor IIc (gene/pseudogene))
- B4GALT1 (beta-1,4-galactosyltransferase 1)
- HOPX (HOP homeobox)
- LOC284244
- SNCA (synuclein alpha)
- RASA3 (RAS p21 protein activator 3)
- RIF1 (replication timing regulatory factor 1)
- CACNA1S (calcium voltage-gated channel subunit alpha1 S)
- MEG3 (maternally expressed 3)
- TMPRSS2 (transmembrane serine protease 2)
- LGALS14 (galectin 14)
- TRMT1 (tRNA methyltransferase 1)
- CTNND2 (catenin delta 2)
- MLANA (melan-A)
- TRIM29 (tripartite motif containing 29)
- PDPN (podoplanin)
- FBXW4P1 (F-box and WD repeat domain containing 4 pseudogene 1)
- TP63 (tumor protein p63)
- TLR4 (toll like receptor 4)
- SUGP1 (SURP and G-patch domain containing 1)
- HDAC6 (histone deacetylase 6)
- LILRB3 (leukocyte immunoglobulin like receptor B3)
- PRKCQ (protein kinase C theta)
- CYP2C9 (cytochrome P450 family 2 subfamily C member 9)
- CNGB1 (cyclic nucleotide gated channel subunit beta 1)
- TEDC2 (tubulin epsilon and delta complex 2)
- ALDH6A1 (aldehyde dehydrogenase 6 family member A1)
- RHBDL1 (rhomboid like 1)
- GPR183 (G protein-coupled receptor 183)
- IL32 (interleukin 32)
- PHOX2B (paired like homeobox 2B)
- SIL1 (SIL1 nucleotide exchange factor)
- AHSG (alpha 2-HS glycoprotein)
- ESRRG (estrogen related receptor gamma)
- PAX8 (paired box 8)
- CAMSAP1 (calmodulin regulated spectrin associated protein 1)
- LRRK1 (leucine rich repeat kinase 1)

Decreased expression (98):
ADAM23, ADAMTS20, ADTRP, AGO4, ALS2CL, ANP32A-IT1, ARHGAP10, ARHGEF38, ASTN1, ATAT1, BTC, BTF3P11, C1R, C5, CA11, CAPN15, CDK6, CLDN15, CLEC16A, CNTFR, COX6A2, CPAP, CREB5, DLK2, DNAJB5,
ECM1, ELP6, ERAP2, ERCC5, ERN2, ERO1B, ETS1, FBXO2, FBXO31, FURIN, GALT, GMIP, GRAMD1C, GTF2A1, GUSBP3, H3C1, HDAC7, HERC3, HIRA, HOXA6, HOXC8, HSPA1L, IFI6, IFIT3, KANSL1L,
KIAA1549L, KIRREL1, KLF13, LIME1, LY6G5C, MANBA, MED31, METTL25B, MICAL1, MMP9, MTSS2, NBEAL2, NFKBIL1, NME5, NRSN2, NUDT6, OR7E156P, PALMD, PCDH12, PHLDA3, PLBD1, PLD2, PLEKHB1, PLPPR4, PRF1,
PRSS12, PTGS2, RBM38, RNPEPL1, RWDD2A, SAYSD1, SIRAL2, SLC4A3, SMR3A, SNORA21, SNPH, SNRPN, STAG3L4, TAOK1, TBC1D17, UAP1L1, WDR4, WDR62, ZBTB22, ZNF232, ZNF749, ZNF862, ZW10

Gene list: cefadroxil-4080
